Organism: Homo sapiens
Source: Enrichr library Gene Perturbations from GEO
Set type: genes differentially expressed after knockdown, knockout, mutation or overexpression of the named gene
Resource: http://www.ncbi.nlm.nih.gov/geo/

Up-regulated or higher (311):
SCGB1D1, RENBP, DOCK1, HMGCS2, MAP4K3, SBDS, G3BP1, YTHDC2, OACYLP, KIF5B, ASXL3, GALNT10, TMED2, EFNB2, MIR1278, EIF4B, IARS2, MIR27A, GOLGA4, PPP1R17, LINC00028, CNOT12, SRRM1, TRIM16L, BTBD1,
LYSMD1, ZNF761, SUDS3, DCAF4L2, PI4KAP2, MSL1, SIN3A, IL1R1, EIF4G2, IGSF22, B3GNT7, ACTR3, RANBP9, CYP4F22, CLASP2, MLLT6, LINC00968, MAP3K5, CLINT1, ABCC4, ZNF707, PCTP, NDC1, OR6M1, CLPS,
FYRD1, U2SURP, GSR, ZNF480, KRT75, HLTF, POLR2B, COL22A1, RAP2A, SH3PXD2A, HSPH1, KPNA4, FLJ36777, NLK, SUCLA2, REEP3, ZFX, ADAM9, CCDC142, ADAMTS1, USP9Y, EFNB3, SLC5A5, C11orf58, MIR548F2,
ADGRG6, GRHL2, DNMT1, GNG12, EHF, API5, SFRP2, TRUB1, COPG1, TOP1P2, PLEKHH1, LRRN1, PWWP2A, FAM178B, HECTD1, TMCO5A, MIR139, CDON, SNAI1, LCE1A, C11orf40, PIP4P1, CD164, TRIM52, DHX36,
FZD6, XPO1, RBL2, GEMIN5, RDH10, EPO, RGS4, UHRF2, BANK1, RIMOC1, SNORD113-3, AP1G1, REST, HSP90AB1, NUDT21, OR7C1, CD48, PIK3CB, IQCF3, KRTAP6-3, MIR653, FLNA, ITPRID1, HERC3, MIR1269A,
TXNRD1, TSC22D4, GOLGA5, MESD, HSF1, NKX6-1, CACNG1, MIR1468, WBP1L, CCNF, FUBP3, MESTIT1, DEK, ZNF354B, MEG9, RBP4, GATA2, ZNF24, ABCA13, ANXA3, HIF1A, YOD1, ADAM10, RRM2B, INGX,
MOB1B, RGPD8, PICALM, ZNF311, OR2Y1, NUP160, PDZD8, FADS2, SCN10A, LINC00358, MAP3K14, TBL1XR1, ANXA2P3, HECW2, RBM6, IREB2, ANLN, ITPRID2, ATP1B1, AARD, KPNA3, STT3A, MIR614, ACVR1, HNRNPA1P33,
ATAD2, HSPE1, CARD9, SUPT16H, MIR452, POLA1, HOXD3, SRSF1, LIPH, ABCE1, NKTR, MCCC2, SMIM10, EHBP1L1, NBEAP1, PRKCI, GOLGA8B, MAF1, TOP2B, HMGCS1, KRTAP21-2, NUDT19, SV2A, ADCYAP1R1, GATAD2A,
DNAJC14, ELL2, CT83, ADAMTS3, MTREX, LCE2D, H4C9, PABPN1, CDC73, TP53INP1, THRAP3, UBA1, XRCC6P5, HSPA1B, HCFC1, CCK, BBS10, SLC7A14, ZNF574, PLAC4, DDX21, ZPLD1, MS4A10, H2AC14, ATP6V1A,
EXOSC8, ZNF862, GOLM2, SLC4A2, EFNA5, NCAPD2, DGKG, SERP1, GOLPH3, FIGNL1, NCAPD3, AMELX, HOXC12, SOS1, SLC35A3, TMEM63B, EIF3J, RRM2, NCOA2, MYBBP1A, SHISA6, MYBPHL, RNASE3, PTGDS, STK35,
BUB1B, OSBPL10, ABCD3, PGM2, FLJ44635, KCNU1, SLC33A1, PERP, ARSF, WFIKKN2, MAP1LC3BP1, SAMHD1, OR51G1, PITRM1, SPMAP1, PRUNE2, MIR542, SLC35F5, LINC00896, MIR640, TMEM119, GATA3, PNMA1, MIR889, CDC42SE1,
SNORD113-9, LOC100130798, ZNF85, KDM6A, NPEPPS, SUFU, FBXO40, UCN2, C2orf66, TARP, FSTL1, RHOU, MIR568, SLC52A1, POLE3, USP29, TJP1, TBC1D4, THUMPD1, EPN3, FGD4, U2AF2, SOX9, SLC25A41, RB1,
PTPN13, XRCC5, GTF3C3, TSPYL1, NUDT12, ILF3, KIAA1586, TNFRSF8, PITX3, IRF2BPL, ODAD3

Down-regulated or lower (289):
OR52B2, MIR526A2, PDGFRL, PLD5, VCX2, CD99, MIR323A, ARHGAP15, KRT19, CEL, TTTY16, C2orf78, USP49, PFDN2, CHCT1, ALPP, SRRM4, GABRA2, VCX, NLRP8, BOLA2B, P2RX5, S100P, GPR22, ZNF557,
AOC4P, GZMB, APLNR, AIP, SHROOM4, SERTAD4BP, B3GNT6, PGC, DEFB123, CHMP2A, PCAT4, AZGP1, PAFAH2, DEMA1, ENO1-AS1, TTTY4, CLDN4, BLVRB, KRTAP9-1, ZPBP, DCAF4, IL1RAPL1, MIR1207, SMTNL1, BTF3P11,
LY96, TNFSF15, MIR26A2, RBMXL3, LBP, UBALD2, ABHD16B, DGCR6L, LATS2, CHCHD5, LOC101929331, ARHGAP10, MT2A, EDN2, H2AC25, CDH11, GIP, CIMIP2B, NLGN4Y, HSD17B1, MXD3, SLC39A2, M1AP, TFF2, H2BC10,
TGIF2LX, SLC29A3, CLPSL2, HEXIM2, MIR297, PGRMC2, FAM24B, MIR371A, LAMC3, SECTM1, SPANXN1, HAUS2, NUPR1, TOB2P1, CHRNA3, BSPRY, C1RL-AS1, GAD2, KRTAP22-2, MIR1281, CSN2, TGFBI, SLC7A4, GAGE8, ISG20,
KCNMB1, NDNF, SIDT1, NUDCD1, MAGEB6, CARD19, HACD4, SNORA60, ATG10, SNORD15B, LYRM4, CCDC144NL, SLPI, ZNF738, FCAR, ZNF431, DDIT3, SNF8, RAB39A, MEPCE, KCNK16, IRX6, CALR3, ITPK1-AS1, PRF1,
TRAPPC6A, KRTAP4-3, SLC51A, MIR128-1, RETREG3, LOX, IFITM2, MAGT1, VCY, MIR1302-8, RBP1, EPX, CCDC88A, PPP5C, MIR221, OR10C1, LETR1, MT1F, ZNF385D, PSG9, IFI6, HLA-DMA, MIR26A1, NDUFA7, ASH1L,
RAMP1, CYRIA, CYB5R2, NUDT14, LGI4, GAGE12E, PPIEL, DNM1P35, AP5S1, TMBIM1, MIR192, MTTP, DAZ1, SLC71A3P, MIR548I2, TMEM222, BCRP3, PSKH2, HMHB1, CFLAR, LCA5L, LINC02915, WDR5B, CD300LD-AS1, LOC100130987,
P3H4, ZFPL1, RPL23AP7, TDRD5, KICS2, COX14, SPICE1, LRRFIP1, NDST4, OR2T33, B3GALT2, TDRD1, BLZF1, PRAC2, DYNLL2, ZNF581, TLR4, QTGAL, VTRNA1-2, GSTO2, OR6N1, PEX11G, TMED1, BMAL2, MIMS1,
MCMDC2, MIR494, NT5C1A, SPANXN3, HDAC11, MIR670, LRRC37BP1, AQP7, TRIM72, LPO, IFI27, KRTAP19-7, NHERF4, CHRNA5, RGS18, ISG15, ROBO3, VCX3B, DIO3, OR2K2, ITCH-IT1, MIR95, RNASE10, LRATD1, CDC26,
FOXI3, KRTCAP2, MIR374B, CILP2, A4GNT, ECSIT, OXLD1, TELO2, NRDE2, ASB10, RND1, PROP1, ASCL2, CCDC28A, LMOD3, TOB2, FAM223B, PPP1R2C, CCDC190, GABARAP, CORO1A, ZNF786, GTF2A1L, FBXL4, JAM2,
VWA7, C1orf53, ARHGEF2, BSND, LINC02897, AGAP2, LOC100130992, GRID1-AS1, SLC25A47, OR8B12, DDX51, MIR373, TNNT1, RGS2, CARHSP1, BRINP2, MANCR, SNORD41, FPR1, SAP30, LOC100134868, DENR, CCDC146, PRR34, LOC101927505,
ZNF705G, OR8B8, SLC34A1, NLRX1, OR4P4, RAB36, DUSP19, FICD, RINL, OR10H1, TM4SF18, MIR23A, SAMD8, ALAD

Gene list: FOXA1 OE human GSE49153 sample 2965
Study: GSE49153
